Gene list: Edoxaban (tosylate monohydrate)_SK-MEL-2
Species: Homo sapiens
Database: Harmonizome dataset Tahoe Therapeutics Tahoe 100M Perturbation Atlas
Description: Edoxaban (tosylate monohydrate) perturbation in SK-MEL-2 cell line (Tahoe Therapeutics)
Set type: drug perturbation
Association: gene-drug perturbation associations by differential expression of gene following drug perturbation
Measurement: gene expression by RNA-seq

Increased expression (100):
AKAP12, FNDC3B, HSPA5, CLIP4, HSP90B1, PRELID2, GBE1, FMN1, HNRNPA2B1, ATP13A3, CHD1, NAV2, MYH9, TSC22D2, ADAM17, RNF145, KAZN, ANKRD11, BTAF1, AFDN, CLEC2D, GARS1, LINGO2, OGT, MSN,
KLF7, NGLY1, FMNL2, OSBPL10, CANX, NAMPT, SPTBN1, YEATS2, USP3, SPAG9, IL1RAP, PRKCSH, RPL3, GPR137B, HUWE1, DYNC1H1, ZNF292, DHX15, ERRFI1, CEP70, RASA2, NCKAP1, USP9X, NFE2L1, CAMTA1,
DCBLD2, EIF1, TEAD1, CLTC, KLC1, MAP4, TPTEP2-CSNK1E, RB1CC1, RAPGEF6, HMG20B, PALS2, CAPRIN1, BNIP3L, CDK19, SRRM2, YWHAZ, GLS2, PPP1R15A, ANK2, TXNRD1, HPCAL1, BHLHE40, MYO1B, LCORL, PPP2R2A,
SUCO, CCNL1, UBA6, MLEC, FAR1, ZFAND3, WDR36, CDC73, PIAS2, ITGB1, EIF4H, BTBD9, RBPJ, SSR3, GFPT1, COPA, DOT1L, G3BP1, PSME4, RPS6KA2, FAM13A, LUC7L3, BIRC6, WWOX, EYA1

Decreased expression (100):
VIM, GAPDH, UBC, NLGN1, HSP90AA1, TMSB10, ENO1, SERPINA3, LSAMP, TM4SF1, CCND1, FTL, RPS27A, POTEF, HSP90AB1, RPS6, RPL23, SQSTM1, NRG3, LDHA, PTMA, RAB7A, ICAM1, EEF2, RPLP1,
MT2A, CTNNA1, SERPINE2, IMMP2L, TAX1BP1, NUCKS1, B2M, PHLDA1, LOC112694756, ANKRD1, RPS3, IFI6, VDAC1, HLA-B, ST13, NDRG1, PKM, ACTG1, SP100, MAGI2, RPS8, IFIH1, CTNNB1, PCBP2, HMGA1,
EMP1, SPARC, ZBTB20, ARID4B, FLNA, IGFBP3, HLA-E, DNAJA1, PPFIA1, GALNT2, RPL36A, ANXA2, S100A9, LOC102724023, ENO2, KDM5B, APOD, ERC2, HLA-A, IFI44L, MBNL1, BTG1, RPL15, HDAC9, GNAI2,
RPL34, CD44, PARP14, IFI16, PRRC2C, NRP2, RPL31, RPL28, HSPA9, RPS13, RPS24, AHNAK, AGAP1, NFAT5, TPT1, PRAME, CDK12, RPLP2, ZNFX1, RPL12, ASH1L, STAT3, SVIL, PHACTR4, MARCKS
